Gene list: Usp15-Dependent Lysosomal P53-R175H Turnover GSE110220 1
Species: Homo sapiens
Database: Enrichr library RNAseq Automatic GEO Signatures Human
Study: GSE110220
Set type: genes differentially expressed between conditions of a GEO RNA-seq study

Up-regulated or higher (250):
CACNG4, SPTSSB, ZNF512B, PCDHB16, ANKRD52, FYCO1, PCDH10, CMTM4, CELSR2, IFI44L, SLC35B4, DKK1, SLC39A6, PGR, ATRN, TMEM109, ZFP36L2, NR2F2, CDH1, SLC6A14, ABCA2, TMEM198B, ERMP1, RNF26, SH3GLB2,
PCDHB13, DARS2, C2orf68, ANKFY1, RAPGEFL1, TGOLN2, WDR6, LGALS3BP, SYNPO2, HEATR6, IRS1, GLCE, PLPP6, TRAM2, ZBTB45, ARF3, MOGS, PBX1, ADCY6, MYCBP, TRIM56, AP1S1, PCDHGB5, DDX17, RAD54L,
ADCY1, PRR15L, SLC2A11, C5orf15, ERBB3, UFL1, EPHB4, LANCL1, SAMHD1, TM9SF2, LDOC1, ZNF703, GLG1, ESR1, SCRN1, TMEM64, GNPTAB, H6PD, TAPBP, FBXL16, PIGM, LMNB2, MYD88, TBC1D2B, PRR12,
NECAB1, PARP1, XYLT2, ICMT, PRLR, MTND3P22, LSS, PIK3C2B, ATXN7L3B, GLRA3, TGFB2, AGRN, PTGFRN, OAS2, MARVELD1, SDC1, IQANK1, AGO1, CBX5, TSPYL5, PCED1B, C14orf132, TRANK1, STRIP1, SULF1,
CAD, PAQR4, ATG16L2, MRTFB, RTL8C, NBEAL2, ERLIN2, FZD4, L1CAM, SERPINA3, BRI3BP, RAB5B, DSCAM, TXNIP, MBNL3, AKAP1, OAS1, MUC1, PCDHGA2, GALNT6, CRYBG1, GPER1, CCDC162P, FAM168A, CCND1,
FAABTP, PPIL2, SLC35E2B, ANGEL1, ALDH1B1, SCAMP1, FNDC10, SHISA5, SLC35D1, CLEC3A, SLC29A1, FKBP9, LPCAT1, TMEM164, IFIT1, CTDSP1, ZMYM3, JADE2, LTB4R, DOLK, SLC35B2, SHH, NEK6, IGSF3, LIPA,
STC1, RAB27B, GFRA1, GPD1L, PEX11B, CA12, BCL2, ZNF618, TMEM150C, SLC44A1, LTBP1, OPA3, FITM2, ATF5, GREB1, TUBB, VANGL1, RAB3D, PRMT6, ST8SIA4, IGSF1, RNF43, RFX5, TRIM14, SNX1,
NSUN5P1, TACSTD2, MX2, LMNB1, FUT9, RTL8B, ELOVL6, GATA3, LMBR1, PCDHA11, DAG1, ABCE1, ANKRD50, IDUA, TBC1D9, SOX2, RPA1, CEACAM5, P2RY2, PCDHGC3, MTCO3P39, IGFBP5, NUP210, ACKR3, SLC16A7,
CXCL12, PIK3R1, SLC7A2, UBE2L6, C1QTNF6, NRCAM, ALDH5A1, LPCAT4, EPHA7, GDF11, MLEC, MTATP6P1, SSR1, TRERF1, MEST, SKP2, ARMCX1, PRORP, NOMO3, EEF2K, DIO2, BMP5, NRP1, SFXN2, FREM2,
KCNK2, ZNF33A, NPY1R, IFIT3, ZHX3, ENDOD1, PCYOX1, BAHCC1, ERAP1, TFPI, ZMYND8, CALHM2, DPYSL2, ABAT, ABCA12, SYNJ2BP, AC093162.5, PCDHGA4, MEN1, FOXRED2, EEIG2, H1-0, SLITRK6, LRP8, ASCL1

Down-regulated or lower (250):
ABHD4, AEN, AGAP6, AK7, AKAP17A, ALOXE3, AP4B1, ARAP2, ARC, ARID3B, ARID4A, ARID4B, ASNS, ATF3, ATF7IP2, ATOSA, ATXN2, AVPI1, AZIN1, BACH1, BAG3, BANP, BCL10, BRAF, BRAP,
C17orf67, C21orf91, CARS1, CBARP, CCDC117, CCDC174, CCDC186, CCDC88A, CCN1, CCNL1, CDKN1A, CEBPG, CEP95, CHAC1, CHORDC1, CKS2, CLK1, COL1A1, CPEB2, CPEB4, CREBRF, CRYAB, CSRNP1, CSTF3, CT45A1,
CT45A10, CT45A5, DCUN1D3, DDIT3, DDIT4, DEDD2, DENND2C, DGKE, DLX2, DNAJA1, DNAJA4, DNAJB1, DNAJB4, DNAJB5, DNAJB6, DNAJC2, DUSP1, EGR1, EIF5, ELL2, ELOVL5, ENGASE, ERN1, ERRFI1, ETS2,
FAM133B, FAM43A, FAM53C, FBXL14, FKBP4, FNBP4, FNIP1, FOS, FOSB, FOSL1, FXR1, GEM, GFM2, GPATCH2, GPATCH3, GPBP1, GPHRB, GZF1, HBEGF, HBP1, HERPUD1, HMGCS1, HMOX1, HSD17B7, HSD17B7P2,
HSP90AA1, HSPA1A, HSPA1B, HSPA1L, HSPA4, HSPA4L, HSPA6, HSPD1, HSPH1, HTRA3, IER2, IER5, IFRD1, IGF2BP2, INTS6, ITPKC, JMJD6, JUN, KDM3A, KDM6A, KDM6B, KDM7A, KIN, KLF10, KLHL25,
KRTAP5-2, LARP1B, LARP4, LATS2, LMAN2L, LRIF1, MAFG, MAP1LC3B, MAP3K14, MCM9, MEF2A, MEF2D, MICB, MOK, MORC4, MRPL18, MUM1, MXD1, MYLIP, NAA16, NAB2, NBPF25P, NDRG1, NFE2L2, NGFR,
NKRF, NR4A1, NR4A3, NUDC, NUFIP2, NXT2, ODC1, OSER1, OSGIN1, OVOL1, OXTR, PARD6B, PCSK5, PKNOX1, PPID, PPM1D, PPM1E, PPME1, PPP1R15A, PTBP2, PTP4A1, PYROXD1, RAB3IP, RAET1K, RGPD2,
RGPD6, RGS2, RIOK3, RLF, RND3, RNF111, RNFT1, RP9P, RSRC2, RYBP, SACK1D, SEMA7A, SERPINB9, SERPINH1, SERTAD1, SESN2, SETX, SH3RF1, SIK1, SIX4, SKIL, SLC5A3, SLC7A11, SMURF2, SNAI1,
SPAG9, SPRY4, SQSTM1, SRSF3, STK17B, TAF7, TARS1, TAX1BP1, TBX3, TCP1, TENT4B, TES, TEX19, TIPARP, TMED7-TICAM2, TNFRSF10B, TRIM16, TRIM36, TRPV3, TSPYL2, TUFT1, TUT7, TXNRD1, TYW1B, UBB,
UBC, UIMC1, ULBP1, USP36, USPL1, VEGFA, VPS37B, WASHC2A, WHRN, YWHAG, ZBTB21, ZBTB43, ZCCHC8, ZFAND2A, ZFAND5, ZMYM5, ZNF227, ZNF267, ZNF394, ZNF442, ZNF473, ZNF654, ZNF761, ZSWIM4, ZSWIM6
